Organism: Homo sapiens
Source: Enrichr library LINCS L1000 Chem Pert Consensus Sigs
Set type: genes differentially expressed after treatment with a drug or compound
Resource: https://maayanlab.cloud/sigcom-lincs/#/Download

Up-regulated or higher (245):
GATC SAMHD1 EHD3 MRPL39 LMO4 ASPA CLCA4 PPP1R3C ADO UQCRC2 NOP16 RAN COL9A3 PRMT1 GPX2 LTF NAT1 ARHGDIB NDUFA9 VAMP1 STMN4 ANXA10 RUVBL1 CDH19 ASRGL1
PLP1 ADIRF UPK1A TOX3 CHEK2 MRPS7 ADAM15 SAMD4A GABRP ISOC2 BHLHE41 SGK1 CD59 HS3ST1 CAV1 MCAM EXOG SOSTDC1 BCL7A AGK FABP4 SRM NME1 ID3 CASP2
BMP6 APOO ZNF232 PADI3 TPM2 SLC38A1 CFH SRPX2 RCN2 PID1 ADORA2B CHGB ELK3 MYBPC1 NPAS2 SCGB1A1 CRELD2 CYP4B1 RNF128 MIA ENPP2 SDF2L1 SNAI2 MAGEA6 CDCP1
PDE4B PXDN CXCL1 ZNF586 SPARC PGAM1 MPHOSPH9 ARL1 OGN COL4A6 SOX10 CFAP298 PSCA TSEN2 S100B COPS7A SPON1 AKR1B1 NID2 CALD1 DHRS2 OXA1L FKBP14 TNFAIP2 ELF3
IDH3A SUV39H1 CIAO3 DCTPP1 ADAM10 ARHGEF10 PLA2G2A ATP5MC1 LAMA4 DDX21 TSPAN6 CD200 APEX1 BAALC ELAVL4 GPM6B KRT13 EIF2B3 RARRES1 IL1RN RAB15 CLEC2B MSMB LDHB PPA1
C1QTNF3 EXOSC2 DLST MNAT1 KRT20 BCHE TFPI2 PCDH9 CD40 WWTR1 HSPA1A RFC5 SLC1A1 UGT2B28 INA PHB2 MYO5C G0S2 PRPF19 TCIM ZW10 DUOX2 SERPINB5 ITGA6 ADA
TGFBR2 ABCA8 FSD1 EIF5 ZCCHC24 ID1 IGF1 CAST HACD3 C1QBP MPO ASCL1 STK10 MME PFAS TSPAN13 MRPL12 PCSK1 PWP1 ENGASE KRT7 OLFM4 SHC1 HSD11B1 UPK1B
CTSK SLC12A2 MMP10 CCDC86 CXCL5 HMGCS2 TBX3 UGT2B15 NCAM1 UCHL5 MRPL4 PSAT1 RPP40 MMP12 RBP4 IRF6 CALB2 TCF4 CXCL8 EIF5A SCRG1 LRRC49 APOD FABP6 TMED9
SLC25A11 CLDN1 MPDU1 STX1A MRPL16 PDCD6 TCN1 CKAP4 CIAPIN1 EGR2 IFI16 STEAP1 FDX1 FOSL1 DNTT KRT17 ILF2 FHOD3 SRPRB HSP90AA1 POP5 HSD17B2 MRPL58 MAGEA12 FABP5
HPGD MAGEA3 CXCL6 KRT15 ALDH1A3 JAM3 PIP NDRG2 CILP CBFB PWP2 SRGN HAPLN1 SPON2 PRPSAP1 ABCA6 S100A2 MMP3 TSPO TRAPPC13

Down-regulated or lower (245):
SH3BP4, ARL4A, COLEC12, GCH1, MXI1, TM7SF2, TBL1X, FCGBP, GNAS, WIPI2, RASGRP1, DLC1, AFF1, SCD, PPP2R3C, PPP3CA, HIPK1, NPC1, TARP, EIF2AK1, TES, PLK2, TPSB2, IFITM1, TSC22D3,
FBXW4, SFTPA2, TADA3, HMGCS1, EPHX1, FTH1, RPL36, INSIG1, CASP7, IFRD1, HERPUD1, MS4A4A, CA12, RHOD, FBXW2, PRSS8, CTSV, GALNT10, MAP3K8, PCGF2, RETREG2, SAMSN1, CD163, GLUL, PDGFC,
LSS, EFNB2, CST3, GPBP1L1, DMBT1, HTATIP2, SIAH2, PTP4A1, SREBF2, SMPDL3A, CYP51A1, ZDHHC4, RPS4Y1, MYL6B, SLC39A4, LAMP3, FOXO4, LTBP1, C3AR1, STAB1, TIPARP, PER1, CDC20, IDI1, SQSTM1,
CCNI, APLP2, NCF4, S100A10, SLC4A4, LSM5, CRIP1, GALC, FADS1, IMPA2, TFPI, NBPF10, TMEM131, CTSH, SLC7A8, LRIG1, NCOA2, SFTPB, BCAS3, CCL20, RHOB, TPP1, EIF1AY, DEPP1, COCH,
RNASE6, SPRED2, PNMA1, DDAH1, DYNLRB1, VPS28, TLR4, CYP1B1, EPCAM, CDKN1A, MAPK13, CITED2, ATXN7, DKK1, BAZ2B, CFB, CCNG2, KDM5A, SERPINB1, FOXO3, UAP1L1, NOTCH3, CYTH1, APOBEC3B, DDIT4,
TGFA, CHIC2, DHCR7, PGC, NAV2, CTSA, MSLN, FIS1, JAG1, XK, HMGB2, GNAQ, CRLF1, HMGCR, RASA4, BAG6, IGFBP5, ADAM9, VSIG4, SIGLEC1, POSTN, JUND, PTP4A3, NUPR1, UBR4,
MSMO1, GRN, TPSAB1, CUTA, JARID2, IER5, MSRB2, QPRT, HSD17B11, CKB, ABLIM1, CPM, COX17, PEG10, CSRP2, CYFIP2, PRKCI, SHTN1, NFIL3, SQLE, CALML5, SPEN, ZNF217, DLX5, CBLB,
FDPS, SLC39A8, CHN2, PNMA2, GPX4, RNASE1, AVL9, GUSB, CD44, TUBB2A, COL4A3, FAM117A, EPHA4, PLAAT4, BST2, CLK4, ZBTB18, STUB1, SURF1, IGF2BP3, ABCC4, SLC19A2, S100A14, NPC2, TXNIP,
CREBBP, PGD, STK26, C2CD5, IRS2, KLF11, CLU, XBP1, BNIP3L, PNRC1, FZD5, FADS2, DSG1, EIF1B, AKAP8L, SAT1, SOCS1, SLC16A6, IFI30, PDZK1IP1, MGP, RTN3, LDLR, IGF2BP2, SERPINB2,
TGIF1, BIN2, AGA, NEDD9, CXCL14, RAB25, F13A1, DMXL2, SLC2A4RG, RBM47, IFIH1, DHCR24, SLCO2A1, ASAP2, ARHGEF3, ITGAM, MAF, SELENBP1, C2, CHMP3

Gene set: m-3M3FBS
